# BRD-K54997624_BYL719_SKBR3_24_h_1.11_um

Organism: Homo sapiens
Source: Harmonizome dataset LINCS L1000 CMAP Signatures of Differentially Expressed Genes for Small Molecules
Set type: small molecule perturbation
Association: gene-small molecule associations by differential expression of gene following small molecule perturbation
Measurement: gene expression by L1000 assay

Increased expression (41):
1060P11.3 APOD ATP9A CAV1 CD9 CFD CRYBG1 CXCL13 DAB2 GALNT6 GLUL HADHA HLA-DMA IFITM1 LCN2 LOC100272216 LXN LYPD3 MINDY1 MME MTUS1 MUC16 MUC5B NBPF10 PCMTD2
PCNA PERP PLBD1 RARRES1 RGS2 RPL31 S100P SCARB2 SLC11A2 SLC35A3 SOD2 TMPRSS3 TSKU TXNIP VPS28 WFDC2

Decreased expression (34):
- CDC20 (cell division cycle 20)
- CDH1 (cadherin 1)
- CX3CR1 (C-X3-C motif chemokine receptor 1)
- EPCAM (epithelial cell adhesion molecule)
- FOXG1 (forkhead box G1)
- GLIPR1 (GLI pathogenesis related 1)
- HSPA1A (heat shock protein family A (Hsp70) member 1A)
- IGL (immunoglobulin lambda locus)
- KIF20A (kinesin family member 20A)
- LBR (lamin B receptor)
- LMO3 (LIM domain only 3)
- LYN (LYN proto-oncogene, Src family tyrosine kinase)
- MEF2C (myocyte enhancer factor 2C)
- MGP (matrix Gla protein)
- MKI67 (marker of proliferation Ki-67)
- NPY1R (neuropeptide Y receptor Y1)
- PARP2 (poly(ADP-ribose) polymerase 2)
- PLK1 (polo like kinase 1)
- POSTN (periostin)
- PSMG1 (proteasome assembly chaperone 1)
- PTPRN2 (protein tyrosine phosphatase receptor type N2)
- RBBP8 (RB binding protein 8, endonuclease)
- SERPINA1 (serpin family A member 1)
- SPINK1 (serine peptidase inhibitor Kazal type 1)
- SPP1 (secreted phosphoprotein 1)
- THBS1 (thrombospondin 1)
- TLR4 (toll like receptor 4)
- TMEM47 (transmembrane protein 47)
- TPX2 (TPX2 microtubule nucleation factor)
- TSPYL5 (TSPY like 5)
- TUBA4A (tubulin alpha 4a)
- UBE2S (ubiquitin conjugating enzyme E2 S)
- USP14 (ubiquitin specific peptidase 14)
- VCAN (versican)
